Organism: Homo sapiens
Source: BioGRID ORCS
Library: GECKO v2 (CRISPRn, knockout, Cas9)
Format: Pool, negative selection
Genes scored: 17627
Analysis: CERES
Hit criterion: Score.2 (FDR) < 0.05
Study: Aguirre AJ (2016), PMID 27260156

Hits (1876):
BUD31, POLR2D, RPS19, CCNA2, ISY1, PRPF19, UBE2I, NOP16, ATP6V0C, SMU1, SFPQ, LONP1, POLR3A, KPNB1, CTDP1, RPL32, PES1, GAPDH, PTPMT1, HNRNPU, RPL12, SF3B1, CLEC18C, RPLP0, CCT4,
RPL38, RPL3, AFG2A, PCNA, PSMB4, CDC16, RPL13A, EIF3D, SF1, MYC, PSMB5, WDR82, RAN, CTAGE8, POLR2C, GEMIN5, TCP1, PRPF38B, RPL18, SNRPD1, PMPCA, POLE2, NUTF2, MED30, RPL9,
PSMA6, CDC23, RPS24, BRF1, RPL37A, RAD9A, POLR3H, DDX41, MAD2L1, CIAO2B, DHX15, RNPS1, HAUS3, WDR74, EIF2B2, FBL, SPC24, NUP93, RFC5, RPL34, SF3B4, SPATA31A7, PSMB3, CHEK1, DTYMK,
DNM2, TPX2, EIF6, UPF1, RPS11, RPL23, POLR1H, LSM11, TRAPPC8, EIF3I, SART3, DARS1, AK6, MRPS21, IMP4, TRMT5, ALDOA, PLK1, RBM39, NELFB, HSPA8, ASH2L, GOLGA8N, PSMA5, NOP2,
DHDDS, EIF2S1, ANAPC4, PPP4C, HAUS1, SNRPC, PSMB7, DDX49, BIRC5, GTF3C1, PRPF8, SNRPF, LSM7, RACK1, CPSF2, RPS18, HARS1, POLR2E, UBL5, CHMP2A, POLR1E, TNFRSF13C, RPL24, HINFP, RPS28,
TICRR, DHX9, TAF1B, VPS28, DBR1, SNRNP25, RPS13, NPAT, RFC3, ISG20L2, PHB2, SRSF3, COPA, ERH, VPS25, MRPL18, NFYC, DUT, RPL37, NDC80, RPA1, ATP6V1B2, PRIM1, CENPW, NLE1,
AGAP6, RPL4, HEATR1, AP2S1, ARIH1, TP53RK, NAA30, RPP14, ENO1, RPL30, PSMD7, CCT8, RRM2, AASDHPPT, KNL1, CRCP, NPLOC4, SRSF1, NFS1, HNRNPC, MARS2, CPSF3, RPL7, RPS20, PSMD12,
TOMM22, NSMCE3, NCAPG2, MED8, LSM2, NUCLEOLIN, RPS15A, VCP, RPP38, RUVBL1, RBX1, RSL1D1, POLR3K, DDX21, RNMT, SRSF2, SKP1, NCAPG, FNTB, AFM, PSMD1, TUBGCP4, GTF3C4, PABPN1, PABPC1,
BCAS2, SMC4, DHX8, SEC61A1, PSMB1, ANAPC2, COPB2, GTPBP4, SRSF10, NVL, CDCA8, CDC45, ATP5PB, RMP64, GMPPB, POLR2L, GINS3, TRMT112, TBL3, RPL8, RPF2, PELO, SBNO1, SF3B5, TUBG1,
AGAP5, XAB2, POLD3, PHAX, RABGGTB, PPP1R10, NDUFB10, TAF8, CCT2, PPAN, ECD, RPS5, SYMPK, HAUS4, GBGT1, NDOR1, EXOSC10, RCC1, RPL19, RPL11, RBM14, CENPM, RPL13, HYOU1, RRP9,
SRSF7, WDR33, SNRPA1, SOD2, DDX20, PSTK, RPL36, PSMD8, TSR1, CAD, NARS2, SMC6, COQ2, PAK1IP1, ATP2A2, NOP58, ELP6, TXNL4A, WDR43, XRCC6, MAX, TBC1D3F, SUDS3, NRF1, TRIAP1,
ABT1, POLR1C, CARS2, SCD, IARS2, MTOR, GPX4, EIF2B4, GPN3, ANAPC5, IARS1, PTPN23, EXOSC8, MRPL57, ORC1, INTS8, WDR83, TSEN54, CDC20, HNRNPK, PPIL1, ERCC3, ACTR6, UBE2M, INCENP,
NOP56, IPO13, UQCRC1, AURKA, PCID2, EIF3B, OSGEP, PSMC4, PPP1CB, COA7, CTU1, GINS1, FARSA, PTMA, RPL6, RPS10, EIF4E, EIF2B5, KAT8, LARS2, TTF1, CHMP6, RBBP6, DDX59, WDR12,
RSL24D1, TUBB, LSM8, NAE1, SKA1, CDC7, ALG2, GAR1, SMC2, NUP85, BARD1, DET1, METTL1, NMD3, PCBP2, RPS3, POLR2K, RBM25, RPL27A, DHPS, PRMT1, XPO5, RIF1, TUBE1, EXOSC2,
RUVBL2, ST20-MTHFS, SPC25, NIP7, TRAPPC1, EFL1, POLR3B, RIOK1, SUPV3L1, RPS23, PSMD14, WDR70, U2AF2, SHQ1, ZFP82, PRELID3B, VMA12, MRPL53, RFC4, PRPF4, RPS27, ECT2, MED11, LARS1, ARMC7,
DDX10, TMX2, ATP5F1A, PSMC2, HSPE1-MOB4, SENP6, RPL7A, TONSL, SSU72, NCBP1, PFDN2, TMA16, HUS1, EIF4A3, GRPEL1, WDR55, FARSB, GPATCH4, TPI1, KIF11, MCM6, RPA3, DAD1, PFDN6, ARFRP1,
POLR3E, MED26, PA2G4, CMPK1, DROSHA, PSMC5, EXOC7, CIAO1, UBE2N, ZBTB17, COPS4, SRSF11, PCDHGA4, GFER, PSMC3, CDIPT, GINS4, SRP54, PGAM1, EIF3A, DDX5, WDR77, GNB1L, PFN1, MAK16,
COPE, LTV1, ATP6V0D1, MED21, CAPZB, CDIN1, BRD4, ELP5, LETM1, SRP9, DPH6, CUL2, UBA52, PSMB2, THOC3, RPS21, YARS1, MCM7, CSNK1A1, RPS29, NOB1, PRPF6, NUDT21, CABIN1, RPS8,
PCF11, YARS2, DHODH, EMC6, RARS2, YY1, MFAP1, PPIL2, CEP97, SNRNP40, ATP5ME, PPP1R15B, PSMA3, TINF2, EIF2B1, MRPL34, HSPA5, SPOUT1, ACTG1, NAA25, PKMYT1, RPA2, NEDD8, DDX56, E4F1,
PPP1R12A, CENPL, TAMM41, HAUS8, MED9, SLC7A6OS, UBA2, RPL31, WDR59, VPS4A, CDK2, EEF2, CDT1, TRAIP, DDX42, RBBP4, RPL27, POLR2I, MDM2, GNL2, MED17, PPWD1, RPL26, NOL12, MCM2,
ROMO1, WDHD1, PDCD11, DDX46, SS18L2, NOL6, MIS12, CDK9, DMAP1, CFAP20, SNRNP27, U2AF1, RPS26, YKT6, MRPS24, PPP4R2, IL1B, PHB1, VMA22, WDR1, MRPS16, ELOA3BP, RAE1, GTF2H3, ORC6,
SRSF6, CKAP5, METTL14, HNRNPH1, NUP153, RMP24, ATP5F1B, MED4, NOP10, CDC27, SNAPC2, LIN37, POLR1B, MRPL39, RANGAP1, SRPRA, MDC1, PGP, VHL, RRAGA, GPN2, DDX24, GUK1, POTEG, TEDC1,
MRPL23, FDX2, COASY, MRPL10, AIRIM, GFM1, PGS1, MSTO1, HNRNPL, SNRPG, RPS16, ACTL6A, DNAJA3, DDX6, POLD2, MRPL21, TUT1, SNRNP70, RAD51, RPS14, METTL16, PNO1, UFD1, FXN, RPL15,
SMC3, SMNDC1, FEN1, ATP5MF-PTCD1, H2AZ1, EBNA1BP2, HYPK, RTCB, LRR1, NUP155, NUS1, GLE1, MCM3AP, DCTN5, WDR3, CSTF3, TFAM, ADPRS, SF3A3, MYBBP1A, NAA20, ARPC4, PDCD2, USP7, ETF1,
DDX27, GTF2A2, VARS1, BUB3, CHORDC1, PCBP1, RPL18A, DHX33, UTP20, SNW1, COPS6, EIF4G1, SNRPB, RPL35A, VPS72, POP7, PTPA, PRPF3, INTS13, TUBB4B, NCAPD3, DPAGT1, RPL35, NDUFAF3, POLR1F,
PPRC1, RPP21, SEC61B, PWP2, RBM17, EIF1, SEH1L, TRAPPC3, SARS1, CDC5L, NAA50, PSMA4, SDAD1, DIS3, KARS1, HECTD1, CMTR1, CHAF1B, RPLP2, DDI2, RPL29, NIFK, VPS33A, ELOB, ARPC3,
HSPA9, PSMD4, RRM1, UBR4, NDUFS5, FPGS, TKT, RPL14, NOM1, PDRG1, NSMCE1, SNU13, NARS1, PRPF38A, POLE3, EXOSC5, CHMP7, UQCRQ, POLR2B, DBF4, HSCB, EMC1, GNL3, BDP1, SNUPN,
POP5, ATP6V1H, GTF2B, SASS6, ELP3, PRPF40A, DHX36, EXOC8, NSF, SRRT, CDK1, TOMM20, KANSL2, NRDE2, DIMT1, STT3A, MCM5, MRPL47, DDX39B, DAP3, SPDL1, UTP3, NDUFAF7, USPL1, NDUFAF5,
NSMCE2, KANSL1, RAD21, REV3L, MAT2A, SPCS3, XRN1, NUP54, SART1, KRAS, PMPCB, DCAF13, NPIPA5, COQ4, MRPL12, CTU2, RPF1, NUP62, ICE1, QARS1, SNRNP200, EWSR1, NGDN, RRP36, INTS15,
RPS12, UBA5, ACTR3, PSMG4, CCNH, CTNNBL1, SOHLH2, POLD1, TRAPPC4, GET3, HJURP, LSM4, PIGW, COX15, RPS7, MED7, TARDBP, CENPE, TMED2, WDR7, TSG101, MTRNR2L3, CCT5, IMP3, HDAC3,
COMMD3, DYNLRB1, PRPF31, SCO2, WDR18, MRPS11, BORA, TRIR, VPS13D, UTP18, POLR2H, PFDN5, SDHD, SRRM2, ATP1A1, ISCA2, COX6C, NDUFB9, POLR2J, YPEL5, HMGA1, KIF23, UTP25, RPAIN, FDX1,
TUBA1B, PPP1R8, EIF2B3, MRPL38, GTF3C5, FOXD4L4, RAB10, UTP15, DDB1, SMARCA5, GGPS1, SACM1L, PGD, PPIH, GABPA, RBM14-RBM4, WDR75, OGA, RPL23A, NDUFAF1, NXF1, SAP30BP, YBX1, PNPT1, TIMM23,
HMGCS1, FTSJ3, CSTF1, CHERP, PITRM1, TSEN2, SNAP23, SCAP, MAD2L2, BANF1, DDX47, SNF8, NUF2, NDUFS2, PSMD2, GRWD1, H3-3B, DHX38, ARHGAP11A, PSMC6, H4C15, NOP14, NOL8, MDN1, RPL5,
TBP, MTG1, H2AC12, SMC5, MRPS28, SEC61G, PHF12, WASHC2C, CPSF6, TWNK, ARL2, DNM1L, COPB1, TOP2A, PRPF39, DCPS, COX4I1, RPS25, RANBP1, SEM1, MRPL17, TMEM258, MCM4, NDUFB4, PNKP,
AHCY, TRIP13, TIMM10, H2AC20, RPN2, IPO9, THAP12, NAA15, STIL, RNASEK, RNGTT, TNPO3, UTP4, CCND1, ATP6V0B, DHFR, WASF2, SNRPD3, POLR2F, SF3A2, UROD, TOP1MT, DONSON, TIMM29, NCAPH,
TFRC, SSRP1, VMP1, GEMIN2, STX18, ARGLU1, HSPE1, CCDC59, KTI12, H3C13, TOMM40, NOC4L, ATP13A1, MINDY1, MRPS18C, RPUSD4, TUBGCP3, ESPL1, MIOS, WEE1, EIF5, RAD51B, NUMA1, NUTM2A, MED20,
MASTL, MRPS30, NDUFS8, DARS2, ARCN1, RBM18, TAF1C, CDC123, GTF3C3, NSUN4, RPL36AL, SUPT16H, PEDS1, DTL, INTS2, SLC25A19, MRPS34, ZNF830, PSMA7, GTF3A, GOSR2, USP14, RFX5, ATPAF2, DNAJB12,
MRPL13, RFK, PRORP, ATP5PO, TEFM, PSME3, CEP85, SDHAF2, AURKB, PSMD6, LIAS, DOLK, SON, TPR, MTHFD1, ERBB3, PYROXD1, UBA3, AARS1, XRCC2, INTS9, PMM2, TTI2, ARPC2, RPAP2,
CFAP298, INTS6, PSMD3, SSB, CIAO3, AAMP, RTF1, NUP35, SNIP1, OGDH, USP5, MED31, CENPC, FASN, DENR, NAA38, MRPS25, ZNF574, COG4, KRR1, ATP6V1G1, COG3, RPLP1, SRP72, EXOSC4,
OSBP, IDH3A, HASPIN, SREK1, FAU, VPS51, PPP2CA, MRPS23, LIPT1, CCDC12, TACC3, UBE2D3, TUBGCP6, BCAS3, HEATR3, VRK1, SRCAP, URB1, SUMO2, TEN1, LIG4, PSMG3, STRAP, USP39, TRIM6-TRIM34,
LSM3, H3C14, SRP19, CENATAC, RBM42, MEPCE, FDPS, CDC37, NIPBL, SCYL1, UQCRFS1, POLR2J3, NUDT17, HSP90AB1, TBCA, TAF5, DNAAF10, MRPL44, NELFA, EXOSC6, SUPT6H, GTPBP8, EIF3J, YJU2B, MRPS18A,
NDUFA2, NAPA, THAP1, SDHC, TRIM37, TARS2, CENPK, PTCD3, DNLZ, NELFCD, NSA2, SETD1A, SIN3A, USB1, POLRMT, CHTF8, HNRNPM, PCDHA1, PUF60, RBBP5, CDK12, OIP5, NDUFA13, MRPS22, SKA3,
MRPL42, PIK3C3, SNRNP35, SYS1, RRP15, UNC50, ACTR2, CRNKL1, CCSER1, PREB, PKM, PPIL4, DDX52, EIF3H, PPM1D, SP1, MFN2, RPL7L1, KIF2C, LAMTOR3, RPL17, BRAT1, POLR2A, CEBPZ, CHMP1A,
COA3, SF3B2, MIS18A, BMS1, PRAMEF14, GARS1, H4C11, STIP1, COG1, INTS3, SLC25A26, TBCC, POLE, ACO2, CNPY2, MED28, NOL9, TANGO6, SGO1, MRPS14, RAB43, MTFMT, SMG6, RNF25, ZSWIM8,
BRF2, VARS2, TPT1, XRCC5, RABGGTA, TSEN34, SEC62, PRC1, HSPA1A, MLX, MZT1, NOL10, SLC39A7, ADO, NUP88, MRPS12, NOP9, MTRNR2L1, RBM8A, KANSL3, LRRC2, FBXO5, WAC, HTRA2, STN1,
TRNT1, DRC5, TXN, RSBN1L, GEMIN6, COX7A2, KIN, GPS1, SARS2, NFRKB, KDM8, FUS, NUDT16L1, NDUFA5, CLTC, CNOT3, SMARCB1, WDR24, DCTN3, MRPL40, NFYB, UBE2Q1, BAP1, LTO1, NEDD1,
MED19, RPN1, GTF2E2, ERCC2, GGT1, CARS1, FERMT2, ELP1, POLE4, NEMF, CENPH, SLC12A5, ELL, HID1, MTG2, KRTAP9-2, MGAT2, POTEF, EXOSC7, MRPL41, CAP1, TIMMDC1, MYBL2, TCOF1, PPP2R1A,
THOC1, TSLIG2, DPH3, ACTB, CHMP4B, ZNG1E, MCM3, ELAVL1, TBCD, TMEM259, C17orf58, PTTG1, GRAP, MRPS2, TSLIG1, PTPN11, BUB1B, ELOF1, PISD, FAM124B, SEMA6B, ANKLE2, ZCCHC9, RAD18, DDX55,
ADAMTSL4, NT5M, UFM1, NCBP2, CIP2A, SAP18, TMA7, NUP43, EEF1B2, WDR25, GINS2, SRFBP1, HAUS5, IDI1, ADSL, CTCF, PRRC2A, IK, ZMAT5, EIF5B, RPS15, PAPOLA, RRP1, UBIAD1, CLP1,
SOD1, PIGS, OXCT2, DDX18, SLC25A28, EP400, TOE1, AP2M1, CEP57, ACACA, RPAP3, NHLRC2, SHLD2, MRPL30, GADD45GIP1, CWC25, GSDMD, TTC27, RPE, RHPN1, MRPL48, AFG3L2, NUDCD2, DSN1, SAP130,
BRCA1, RPS9, WARS2, ZZZ3, NAPG, SP2, ADAT3, MTRR, TAF10, COX5A, RPL28, IPO7, TRMT6, EXOSC1, KAT5, STARD4, RTF2, LIPT2, MRPL3, SYNPO2L, TMEM202, TRAPPC12, SNAPC3, MTREX, TOMM70,
UBB, ZNF705G, MRPL4, ZBTB35, KATNB1, VPS45, E2F3, ATR, ACTR10, GPR61, MRPL16, URGCP, BCS1L, CFL1, DYNC1H1, DNASE2, PTP4A1, SMG7, SNRPA, CCT3, NOPCHAP1, MPV17L2, MIB2, DNTTIP2, RRS1,
EIF2S2, MED6, CMTR2, CWF19L2, MRPS31, MED22, SIRT4, C3orf38, PRP4K, MRPL54, WBP11, OR4F16, HSPA14, CRKL, ZNHIT2, ALG11, INTS4, BRI3, MATCAP1, PTRH2, H2BC18, DUSP4, H2AC13, RPL10A, ANAPC11,
APEX1, VEZT, MAP3K7, PPP2R3C, ELMO2, AKIRIN2, PDAP1, SLC25A3, TAF2, RXFP4, FDXR, PGK2, MRPL46, SCFD1, HOXD10, COMMD4, EFTUD2, SPG21, LIN52, PRDX2, COA5, DNAJB6, PCDHA8, VCL, POLR2G,
HSPD1, AFG2B, TRIM28, FANCL, CCT6A, EFNA3, PAM16, ANKRD52, SMIM5, GNAT1, C11orf58, ATL2, PPP6C, MRPS6, USP17L13, TRAPPC11, TEDC2, TRIM74, ZMAT2, GTF3C6, PIK3R2, MRPL36, ABCF1, CCNK, DDX19A,
PSMG1, DUSP12, ALG1, PDZK1, USP17L5, NDC1, NDUFV1, POLG2, RPGRIP1, FASTKD5, CALHM2, COPS3, PDCD5, ZNF407, GIGYF2, CERS1, KIF18A, UPK1A, PUM1, CFLAR, MAP3K7CL, CDKN2AIP, MRTO4, MAU2, MRPL45,
POLR3C, WDR73, HSF1, CDC73, KAT7, GTF3C2, CPSF4, SEC63, RPS17, GTF2H4, NDUFAB1, EAPP, EXOSC9, ARHGAP42, THOC5, U2SURP, TCEA2, EMSY, UNC119, VPS29, PUM3, ELP2, CALM3, NDUFB6, BANP,
OTULIN, SETD2, JMJD6, RNF19A, DNAJC17, ZDHHC8, ATP6V1A, TPK1, EIF4A1, NUDT4, PEX11B, NUP160, ATG9A, CYFIP1, ABCE1, PSMA2, C1orf56, TMEM79, ASF1B, MED1, RNASEH2B, METTL3, GTF2H2C, TIPIN, VPS54,
STRIP1, PROCA1, MRPL43, METTL17, PSMA1, DR1, KCMF1, TSACC, PLA2G1B, TIMM44, ARID1A, ZNF84, XPO7, DPP3, OR4F4, PIGM, RTEL1, CENPN, THAP11, HOXD13, NUBP1, MTO1, N4BP2, TAF13, PRMT5,
ILK, APRT, NOTCH2NLA, TAMALIN, GSPT1, KMT2B, RELA, STX5, H2AC7, PDCL3, NOL11, SF3B6, XRCC4, DNAJB13, NR2C2AP, KLHL28, KIF20B, CWC22, EIF3M, EPRS1, PPP1R13L, GALNT17, SP3, CA5A, BTD,
ELAC2, NASP, H2AX, NGLY1, MRPS10, ATP5PD, ARID5B, PMF1, GP1BB, AP2A1, PPP1R7, DDX28, SMN2, TRMT61A, PRELID1, PHF5A, GNL1, CDAN1, DIDO1, DLD, KCTD10, LRRC59, BYSL, RPS3A, FHL3,
EGR4, DDOST, SUCLG1, ZNF143, CA11, ZNF552, SRRM1, CDK11A, PPP4R3A, PSG4, REX1BD, STX4, EPX, FAM174C, DHX35, SURF1, PYURF, ZNF665, MRE11, POLR2M, CLPS, LRP5, CSNK2B, IPO11, ORC5,
PSME2, IL1R2, RNF151, RBM22, LPO, RPS6, PDCD2L, DPH1, THG1L, HEXIM1, TADA3, IGSF3, SNRPD2, PLEKHG2, TLCD1, M1AP, SYVN1, RUMY1, PPDPF, NAT10, EEF1A2, HMGB1, TEX10, LCN15, LENG1,
STOML2, CIBAR2, AHCYL1, PMVK, SMPD3, CXADR, HMGCR, OGFR, FAHD2B, CCDC86, STYX, CLCNKA, ANAPC10, DHX16, CFAP92, PROKR2, DOCK6, ZNF396, HAPLN2, NUP133, MRPS18B, LGALS9B, ANAPC15, WDR46, CARD14,
XPO1, CLSPN, NBPF11, SFSWAP, PUSL1, PPIE, RNF168, TFPT, PARS2, LBP, CFAP410, ZNF808, TICAM2, MED29, SRRD, SLC39A10, DYNLL1, ITGB7, MRM1, CCRL2, CINP, LDLR, ENGASE, CAND1, SKA2,
PDE4C, ECSIT, NUBPL, SF3B3, POLG, TMED7, NHP2, EARS2, ISCU, SPNS1, YEATS4, COX17, WDR4, SUV39H2, EIF4ENIF1, AHNAK2, NUP107, EEF1G, ZNF839, RCC1L, METTL2B, KPNA2, SPATS1, CLDN9, CHCHD4,
FSAF1, WRAP53, PPAT, PDE4DIP, POLD4, EIF3F, UQCR10, SEMA4F, NBAS, TCFL5, RIC1, UBE2L3, CFAP77, ZPR1, TUBGCP5, NUDC, TRUB2, NDUFS3, SAE1, NAF1, PRPH2, WAPL, MMS22L, CENPA, STPG3,
PCM1, FOXRED1, MZF1, SDCBP2, POLR1D, CHAF1A, AK4, TFDP1, CLPSL2, MTERF4, RBFA, MCM10, MED18, OLA1, ANKRD42, IRX6, NUFIP1, FANCM, TRMT10C, QRICH1, TADA2A, PPM1G, ELP4, TLN1, GABPB2,
COG2, YEATS2, RMI1, P2RX7, SEL1L, VAMP4, PSMC1, SPRTN, COX8A, CNTN1, GGA3, HSP90B1, RAB11FIP4, LINC03124, PSMB6, TTC9C, PKN3, UFL1, RFC1, MARCHF9, FCF1, ERAL1, RMND1, H4C8, THOC7,
AMD1, 285464, FARS2, BTAF1, NPM1, CAMLG, MIB1, MRPL20, CDK4, UBE2V1, MNAT1, EEFSEC, ATP5F1D, CIT, ZNF34, GATB, MRPS7, NSMCE4A, CACNG1, MVK, CRLS1, FAM86B2, MRPL51, DLX3, CACNG4,
CYP4F2, DNAJC8, TMEM53, TMEM106A, SH2B1, MAP3K11, PIGB, IST1, FXYD2, DDX17, PIGV, SMARCD2, PRUNE1, PRSS21, IPO5, NCBP3, FBXL12, SPATA33, FOXM1, ARG2, CHD4, MRPL28, GAK, RNASEH1, ANKHD1-EIF4EBP3,
INTS10, PFDN1, FBP2, UBTF, LHX1, DSCC1, THAP7, MRPL19, TMEM242, RNF20, SH3BP2, POP4, NUP42, BICDL2, TAF3, ZNHIT6, SF3A1, EIF4G2, AQR, NDUFB8, RPTOR, CYP4B1, KCNA10, MRPL33, RAD50,
DYNC1I2, UBE4A, KDELR2, CEP192, TTC14, DRAP1, HS6ST1, RNF26, TRMT10A, UBE2C, KCNQ2, FGFR1OP2, WDR26, MESD, RNF31, FLCN, ZNF26, XRCC3, TCERG1, H3C3, MRPL22, DPM3, SACK1H, TELO2, GBF1,
SCNM1, CEP55, RRAGC, ARF1, BET1, SPMIP6, AHCTF1, NPB, DPY30, ANKRD20A1, PCSK9, RPS19BP1, KIF15, UFSP2, ZNF622, CYBC1, RAC1, CACTIN, PCYT1A, GTPBP2, CCDC62, ZNF778, CYB5D1, FURIN, AMIGO1,
PGLS, MRPL49, CLASRP, SNAPC5, CLK2, AARS2, BLTP2, MMP24, GLMP, GCN1, FADS1, CS, TMEM11, ATXN7L3, LUC7L3, C19orf53, TMEM147, MAP3K19, MAPK15, GET4, SCARF2, NOLC1, EDF1, YIPF3, MARCHF5,
CREBZF

Screen: Cell-essential genes in Hs 294T
The 33 cell line GeCKOv2 dataset from PMID:27260156 was re-analysed using the CERES method in PMID:29083409 and this CERES dataset was loaded into ORCS. To identify gene hits at an FDR < 0.05, ORCS estimated FDRs for the CERES GeCKOv2 dataset using customized gold-standard positive and negative sets of genes. The custom positive set included genes essential in at least 90% of cell lines in both the CERES Avana dataset (PMID:29083409) and the 10 cell lines included in Bertomeu et al. (PMID:29038160). The custom negative set included genes essential in zero cell lines from one of the two datasets and in <=10% of the other dataset. Genes scoring among the top 1,500 in >10% and at least two cell lines in either of the following three studies were further filtered from the negative set: PMID:27260156, PMID:27760321, PMID:28162770.
Cells: Hs 294T (Melanoma Cell Line)
Setup: Timecourse, 21 Days
Phenotype: cell proliferation
